# BRD-K07029108

Organism: Homo sapiens
Source: Harmonizome dataset LINCS L1000 CMAP Chemical Perturbation Consensus Signatures
Set type: small molecule perturbation
Association: gene-small molecule associations by differential expression of gene following small molecule perturbation
Measurement: gene expression by L1000 assay

Increased expression (253):
C1orf35, INPP5D, LMNB2, CASS4, E2F4, PCDHGB4, NDST1, DOK3, FLNA, HCG9, FBL, SLC15A3, NOC2L, ARL6IP4, PDAP1, CBX6, PLPPR3, MPIG6B, U2AF1, MIS18BP1, CBFA2T3, CDC37, CTDP1, CNN2, RAPGEF1,
CNTFR, THOP1, NCLN, NUP98, SNAPC4, ZFTRAF1, SAE1, HRAS, RCC1, TBC1D9B, C10orf95, RAB35, SNRPA, AIRE, SCN10A, VWA7, SLC6A13, ZNF444, SEMA6B, PWP2, TOMM40, RFX1, RNF126, UBE2S, ASMTL,
P2RY2, CCT7, TARS2, IDH2, ST3GAL2, ADISSP, GNB1, CACNB3, ADCY8, CNOT3, CCHCR1, CHRNB2, AEN, CDH3, KXD1, NPLOC4, GSK3A, SLC6A6, MYBBP1A, PSMC3, MAP2K2, SSTR4, DEPDC5, HPS6, BAHCC1,
A4GALT, RRP1, CLPTM1, RNF31, GUCA1B, PDLIM7, PDCD11, TIMCC, CACTIN, LARP4B, SSNA1, SYMPK, PRRG4, FMO3, PRR7, B4GALT2, EPB41, GMEB1, CDT1, SPDEF, XRCC3, PPP6R1, GJA3, PAK4, RPL3,
TCF3, STX11, MNDA, DLGAP5, TRPV6, SH3BP1, MRM1, HMGB1, RPL8, DFFA, MAST1, MAPKAP1, MBD3, TPSG1, NACC2, ITGB7, TRPC2, MPPED1, GATA2, LSM7, SLC7A4, KLC2, DRD5, ARHGEF16, DEFA6,
INCENP, BTBD2, PILRA, PPP2R2D, FASTKD4, ZC3H13, CDK9, ELAVL1, RPP38, DBN1, MMP24, EPN1, PGPEP1, CIZ1, MGAT4B, OGFR, MAP4K2, CAPN11, MMP17, TCL1A, CORT, CDK5RAP2, LINC01587, GABBR2, HSF1,
CAPN1, TIMM13, BORA, BAX, MKI67, PPDPF, JMJD4, FABP6, YJU2, ZFP36L1, MYOD1, OBSCN, TUBB3, PRPF31, SLC12A4, ANXA6, LILRA4, DNAH6, FANCC, LYN, ZFAND3, SNRNP70, GPC1, BCCIP, MRPS34,
HOXA3, ABR, YBX3, GATA3, BCL2L10, PDE6A, SGTA, RAB15, TACR3, PDCD5, POLR2E, VAV1, CYP27A1, RUVBL2, PITPNM1, EMC9, SLC29A3, VCP, SMARCB1, LRRC37A4P, TCOF1, ARHGAP44, ZCWPW1, MACROH2A2, RPL13,
IL12RB1, VARS1, PPM1G, KCNS1, PPP6R2, TMEM143, CAPN10, GNB2, SLC6A12, ATP13A2, FBXO2, TLE5, MRPL4, CTNNBIP1, FDXR, HDAC6, LSM12, KCNAB2, SLC13A4, P3H3, CTIF, DNAAF5, ERICH1, TTLL4, ACBD4,
POMC, RAC2, LLGL1, TLN1, USP5, SRM, PEX16, ANAPC1, ATP2B3, ARMC6, SAP18, NCF1C, MGAT3, FFAR3, PLAAT2, ACTN1, ISOC2, SIGLEC9, DDX41, PRRC2A, NRL, XRCC1, OR1A2, FRY, PTGES2,
WWC2, SLC19A4P, TUBG1

Decreased expression (184):
FYN SUPT7L ANK2 ATP2B1 NFATC2IP EXOC7 BMAL1 TMEM165 TBC1D15 LGALS8 CRY1 HIF1A ZNF223 PGRMC2 PPP2R5C GLOD4 NAB1 CD55 CRIPT SLC38A6 AGA TVP23B FZD3 KAT2B RPL23AP32
HOMER1 TOM1L1 IL6ST PIM1 VEGFA GPR19 KLHL2 UBE2D1 PCNX4 BCL3 SOS2 KLHL20 MKLN1 RAD17 GFPT2 ARHGEF12 RHOQ SEC24A SLC25A16 PAQR3 BBS10 VEZF1 TIPARP JMJD1C CALCOCO2
BLTP1 HSPBAP1 ASB8 CILK1 ATF2 METTL4 PCSK1 TM4SF1 ARHGAP5 UBE2L6 MOCOS GCC2 H2AC25 KLHDC2 MBIP SRGN ATG2B MTRR RCOR3 NCKAP1 OSTM1 SSBP2 TMX4 CREM ZNF112
CRTAP SLC19A2 ABCA5 PIGA BDKRB1 MMP16 MOSPD2 PRP4K KLF3 SLC30A5 DUSP12 CCSER2 DNAJC12 ABCG1 VAMP4 MYO6 MARCHF6 MMUT SGMS1 CRIP1 ATP8A1 TMEM184C APOD CLGN ARG2
DDX5 GTF2H2B CBLB APPL1 EMC3 SSPN FAM3C MED21 DHX40 STXBP3 SEC22A AGFG1 CREB5 LBH BLZF1 PIGN CTNS ZSCAN12 SNX13 MNT PGM3 LIF PBLD THSD7A CPM
CDK17 GLRB MED23 PIK3C3 LEPROTL1 SECISBP2L LPIN1 MAGI2 PIKFYVE CLEC3B SPAG9 SACM1L MANSC1 CCPG1 SPAG16 TRIB1 PANK3 B4GALT4 PRPSAP2 UBAP1 TBC1D12 PSPH ANK3 ZCCHC8 IDH1
CPS1 TMEM208 KANSL2 NDUFA5 LUC7L3 OSBPL8 NHS CD34 SI USP33 ACTR6 MAF YIPF4 GDAP2 MLH1 SLC30A9 BUB3 PER2 INHBE CLCN5 USP36 PCMT1 SSX1 RNMT RCAN1
DCLK1 CEP135 IFRD1 GSTT1 ZNF83 MAGEC1 C5orf22 DUSP4 CHRNA9
